# CRCGN014_HEPG2_24H:A15

Organism: Homo sapiens
Source: Harmonizome dataset Carcinogenome Chemical Perturbation Carcinogenicity Signatures
Set type: small molecule perturbation
Association: gene-small molecule perturbation associations by differential expression of gene following small molecule perturbation
Measurement: gene expression by L1000 assay

2,4-dimethoxyaniline.hcl 40.4 um perturbation at 24 h in HEPG2 (Carcinogenome)

Increased expression (64):
- CARMIL1 (capping protein regulator and myosin 1 linker 1)
- MAP7 (microtubule associated protein 7)
- ANO1 (anoctamin 1)
- EPHA3 (EPH receptor A3)
- RRS1 (regulator of ribosome synthesis 1)
- CYCS (cytochrome c, somatic)
- SRC (SRC proto-oncogene, non-receptor tyrosine kinase)
- KLHL9 (kelch like family member 9)
- RELB (RELB proto-oncogene, NF-kB subunit)
- CEBPD (CCAAT enhancer binding protein delta)
- GDPD5 (glycerophosphodiester phosphodiesterase domain containing 5)
- LOC122526780 (uncharacterized LOC122526780)
- NFATC4 (nuclear factor of activated T cells 4)
- CHEK2 (checkpoint kinase 2)
- PLCB3 (phospholipase C beta 3)
- SUV39H1 (SUV39H1 histone lysine methyltransferase)
- LAGE3 (L antigen family member 3)
- CBR3 (carbonyl reductase 3)
- ADRB2 (adrenoceptor beta 2)
- NOSIP (nitric oxide synthase interacting protein)
- MLLT11 (MLLT11 transcription factor 7 cofactor)
- UBQLN2 (ubiquilin 2)
- STK10 (serine/threonine kinase 10)
- SQOR (sulfide quinone oxidoreductase)
- GPER1 (G protein-coupled estrogen receptor 1)
- RPL39L (ribosomal protein L39 like)
- SFTPB (surfactant protein B)
- SKIC8 (SKI8 subunit of superkiller complex)
- DENND2D (DENN domain containing 2D)
- BACE2 (beta-secretase 2)
- EPHB2 (EPH receptor B2)
- BZW2 (basic leucine zipper and W2 domains 2)
- PRKCQ (protein kinase C theta)
- SLC27A3 (solute carrier family 27 member 3)
- ABCC5 (ATP binding cassette subfamily C member 5)
- CXCL2 (C-X-C motif chemokine ligand 2)
- DIPK1A (divergent protein kinase domain 1A)
- CCNF (cyclin F)
- KLHL21 (kelch like family member 21)
- KIF5C (kinesin family member 5C)
- EIF1AY (eukaryotic translation initiation factor 1A Y-linked)
- MSRA (methionine sulfoxide reductase A)
- MNAT1 (MNAT1 component of CDK activating kinase)
- MOK (MOK protein kinase)
- HDGFL3 (HDGF like 3)
- PYGM (glycogen phosphorylase, muscle associated)
- CKMT2 (creatine kinase, mitochondrial 2)
- HOXA10 (homeobox A10)
- NR3C1 (nuclear receptor subfamily 3 group C member 1)
- ATP11B (ATPase phospholipid transporting 11B (putative))
- INPP4B (inositol polyphosphate-4-phosphatase type II B)
- HLA-DMA (major histocompatibility complex, class II, DM alpha)
- RPL3L (ribosomal protein L3 like)
- SYTL2 (synaptotagmin like 2)
- MINDY1 (MINDY lysine 48 deubiquitinase 1)
- GDAP1 (ganglioside induced differentiation associated protein 1)
- SNAP25 (synaptosome associated protein 25)
- EPN2 (epsin 2)
- CIAO3 (cytosolic iron-sulfur assembly component 3)
- TRPM2 (transient receptor potential cation channel subfamily M member 2)
- UPK3A (uroplakin 3A)
- PNKP (polynucleotide kinase 3'-phosphatase)
- PENK (proenkephalin)
- ARSA (arylsulfatase A)

Decreased expression (49):
- MRPS2 (mitochondrial ribosomal protein S2)
- TRIB3 (tribbles pseudokinase 3)
- MAPK13 (mitogen-activated protein kinase 13)
- PCNA (proliferating cell nuclear antigen)
- CASP7 (caspase 7)
- FBXL12 (F-box and leucine rich repeat protein 12)
- ACOT9 (acyl-CoA thioesterase 9)
- LAP3 (leucine aminopeptidase 3)
- GOLT1B (golgi transport 1B)
- FGFR4 (fibroblast growth factor receptor 4)
- YKT6 (YKT6 vesicular SNARE protein)
- TLR4 (toll like receptor 4)
- HACD3 (3-hydroxyacyl-CoA dehydratase 3)
- DHRS7 (dehydrogenase/reductase 7)
- DSG2 (desmoglein 2)
- DNM1L (dynamin 1L)
- PPP2R5E (protein phosphatase 2 regulatory subunit B'epsilon)
- VAT1 (vesicle amine transport 1)
- TIMM9 (translocase of inner mitochondrial membrane 9)
- NECAP2 (NECAP endocytosis associated 2)
- TM9SF3 (transmembrane 9 superfamily member 3)
- EIF5 (eukaryotic translation initiation factor 5)
- PRPF4 (pre-mRNA splicing tri-snRNP complex factor PRPF4)
- NUP93 (nucleoporin 93)
- NELFB (negative elongation factor complex member B)
- PLK1 (polo like kinase 1)
- FAIM (Fas apoptotic inhibitory molecule)
- APIP (APAF1 interacting protein)
- TNFRSF21 (TNF receptor superfamily member 21)
- RGS2 (regulator of G protein signaling 2)
- SLC35F2 (solute carrier family 35 member F2)
- LDHD (lactate dehydrogenase D)
- CCNB2 (cyclin B2)
- MRPS16 (mitochondrial ribosomal protein S16)
- ITGAE (integrin subunit alpha E)
- RNF167 (ring finger protein 167)
- CDC20 (cell division cycle 20)
- PPP1R26 (protein phosphatase 1 regulatory subunit 26)
- HEATR1 (HEAT repeat containing 1)
- PPP2R3C (protein phosphatase 2 regulatory subunit B''gamma)
- CNDP2 (carnosine dipeptidase 2)
- PGAM4 (phosphoglycerate mutase family member 4)
- NUP85 (nucleoporin 85)
- GALP (galanin like peptide)
- MAN1B1 (mannosidase alpha class 1B member 1)
- NRIP1 (nuclear receptor interacting protein 1)
- ABITRAM (actin binding transcription modulator)
- DNAJA3 (DnaJ heat shock protein family (Hsp40) member A3)
- MTCH1 (mitochondrial carrier 1)
